Organism: Homo sapiens
Source: Enrichr library LINCS L1000 Chem Pert
Set type: genes differentially expressed after treatment with a drug or compound
Resource: https://clue.io/

Up-regulated or higher (80):
- ABHD6 (abhydrolase domain containing 6, acylglycerol lipase)
- ADAP2 (ArfGAP with dual PH domains 2)
- ADCK2 (aarF domain containing kinase 2)
- ADH5 (alcohol dehydrogenase 5 (class III), chi polypeptide)
- AHNAK (AHNAK nucleoprotein)
- AKR1C3 (aldo-keto reductase family 1 member C3)
- ALDH3A2 (aldehyde dehydrogenase 3 family member A2)
- AMDHD2 (amidohydrolase domain containing 2)
- AP1M2 (adaptor related protein complex 1 subunit mu 2)
- APOE (apolipoprotein E)
- ARL4C (ARF like GTPase 4C)
- ASRGL1 (asparaginase and isoaspartyl peptidase 1)
- ATP6V1E1 (ATPase H+ transporting V1 subunit E1)
- BATF (basic leucine zipper ATF-like transcription factor)
- BBS4 (Bardet-Biedl syndrome 4)
- BNIP3L (BCL2 interacting protein 3 like)
- CACYBP (calcyclin binding protein)
- CBFA2T2 (CBFA2/RUNX1 partner transcriptional co-repressor 2)
- CCDC30 (coiled-coil domain containing 30)
- CCND3 (cyclin D3)
- CDC40 (cell division cycle 40)
- CDK16 (cyclin dependent kinase 16)
- CDS2 (CDP-diacylglycerol synthase 2)
- CIZ1 (CDKN1A interacting zinc finger protein 1)
- CLTA (clathrin light chain A)
- COLGALT2 (collagen beta(1-O)galactosyltransferase 2)
- CRADD (CARD and death domain containing adaptor protein)
- CYP2A7P1 (cytochrome P450 family 2 subfamily A member 7 pseudogene 1)
- DDB2 (damage specific DNA binding protein 2)
- DECR2 (2,4-dienoyl-CoA reductase 2)
- DLK2 (delta like non-canonical Notch ligand 2)
- DNAJC22 (DnaJ heat shock protein family (Hsp40) member C22)
- DSG2 (desmoglein 2)
- EI24 (EI24 autophagy associated transmembrane protein)
- EIF5B (eukaryotic translation initiation factor 5B)
- ELP4 (elongator acetyltransferase complex subunit 4)
- EP400 (E1A binding protein p400)
- FRS2 (fibroblast growth factor receptor substrate 2)
- GNAI3 (G protein subunit alpha i3)
- GNL3L (G protein nucleolar 3 like)
- H2BC4 (H2B clustered histone 4)
- HACD3 (3-hydroxyacyl-CoA dehydratase 3)
- HLA-DRA (major histocompatibility complex, class II, DR alpha)
- HNRNPA3 (heterogeneous nuclear ribonucleoprotein A3)
- HUNK (hormonally up-regulated Neu-associated kinase)
- IGSF3 (immunoglobulin superfamily member 3)
- IL22RA1 (interleukin 22 receptor subunit alpha 1)
- IMPG1 (interphotoreceptor matrix proteoglycan 1)
- ITCH (itchy E3 ubiquitin protein ligase)
- ITGB4 (integrin subunit beta 4)
- ITGBL1 (integrin subunit beta like 1)
- KCNK1 (potassium two pore domain channel subfamily K member 1)
- KCTD13 (potassium channel tetramerization domain containing 13)
- KIR3DL1 (killer cell immunoglobulin like receptor, three Ig domains and long cytoplasmic tail 1)
- LAMA2 (laminin subunit alpha 2)
- LHCGR (luteinizing hormone/choriogonadotropin receptor)
- LIG3 (DNA ligase 3)
- LMAN2L (lectin, mannose binding 2 like)
- LST1 (leukocyte specific transcript 1)
- MAGI1 (membrane associated guanylate kinase, WW and PDZ domain containing 1)
- NAXD (NAD(P)HX dehydratase)
- NOTCH1 (notch receptor 1)
- NPR1 (natriuretic peptide receptor 1)
- NR0B1 (nuclear receptor subfamily 0 group B member 1)
- NR0B2 (nuclear receptor subfamily 0 group B member 2)
- NR2E3 (nuclear receptor subfamily 2 group E member 3)
- ODR4 (odr-4 GPCR localization factor homolog)
- P4HA2 (prolyl 4-hydroxylase subunit alpha 2)
- PRPF18 (pre-mRNA processing factor 18)
- PRR16 (proline rich 16)
- PSMB4 (proteasome 20S subunit beta 4)
- PTPN22 (protein tyrosine phosphatase non-receptor type 22)
- PTPRC (protein tyrosine phosphatase receptor type C)
- PTPRJ (protein tyrosine phosphatase receptor type J)
- PVR (PVR cell adhesion molecule)
- SUGCT (succinyl-CoA:glutarate-CoA transferase)
- THAP1 (THAP domain containing 1)
- TRIM13 (tripartite motif containing 13)
- WHRN (whirlin)
- ZNF821 (zinc finger protein 821)

Down-regulated or lower (89):
SMNDC1, CUL9, BACH1, HES1, SLC19A4P, COG7, DCAF8, CSNK2A1, CD6, NRAS, TMEM97, ANGPTL2, DENND1C, CD8B, ICAM3, OARD1, TFDP1, BTD, IPO9, DUSP1, CEP131, ANXA3, AMPD2, HNRNPDL, CTSK,
GRIN1, IL1B, RFC2, ATG2A, NPC1, GBE1, ERAP1, ITGA5, ARG2, PPM1H, FOXF1, NPY, CX3CR1, NUP93, DSP, COMMD4, SPAG7, CGGBP1, ITGA6, FUBP1, NUSAP1, GK, ADM, IQGAP1, ELK4,
C3, ANKRD10, EGR4, LRP10, CGREF1, APP, DENR, INF2, CASP6, DIAPH1, CTSG, FDFT1, CD7, TIAM1, CTH, ADIPOR2, FAM13A, OSGIN1, DDAH2, CTSE, RAC2, B3GNT1, COL1A1, CPSF6, KXD1,
ADAM11, TSPAN3, CHD9, EEF1A2, TMCO1, VPS28, ATP6V1D, MBNL1, RALA, CLPP, PPP1R17, FGF18, HTATSF1, DGKZ

Set: CPC006 MCF7 6H-BRD-K31342827-12.12
